Organism: Mus musculus
Source: Enrichr library RNAseq Automatic GEO Signatures Mouse
Set type: genes differentially expressed between conditions of a GEO RNA-seq study

Up-regulated or higher (250):
Kcnj14, Mrip-ps, Trmt1l, Arpin, Psd3, Brpf3, Lnx2, Pde1c, Pagr1a, Nfic, Styx, Sgsh, Wipf3, Gm9531, Ranbp9, Gan, Adrm1, Tmem252, Ceacam1, Gapdh-ps16, Adam22, Mark4, Ccdc141, Vegfb, Zxda,
Ddit4, Ppp1r3b, Rbp7, Spats2, Wnk2, Per1, Gvin1, Ppm1b, Lpl, Tbx20, Fstl4, Arhgap23, Gm20458, Serac1, Tspan18, Slc4a4, Gm6039, Sox9, Hrc, Rhbdl1, Lrfn3, Timm8a1, Hipk1, Acot2, Eif3j2,
Tnrc18, Gnas, Ctdsp2-ps, Gm9625, Yap1, Slc37a1, Mnt, Fbrs, Uprt, Pagr1b, Grb14, Cfap96, Camk2a, Gm15725, Pgm2l1, Atf1, Cacna2d1, Nckipsd, Bicra, Foxk2, Pcgf3, Filip1l, RP23-325D10.3, Nectin1, Pik3r2,
Fam81a, Pla2g7, Tmem8b, Spata1, Igfbp3, Pik3r1, C130074G19Rik, Tbx5, Dvl3, Rims2, Trim6, Lrrc10, Bmp7, Adh1, Plcb4, Sema3f, Med25, Fgd1, Spry1, Sema6a, Ap1s3, Nrxn1, Rnpepl1, Ptges3-ps, Ndnf,
Kcnc3, Sfrp1, Gtf3c5, Gm14416, Creb3l1, Fam171a1, Idua, Tada2b, Zscan29, Zbtb7a, Dock5, H3c10, Gm10039, Htra3, Ltbp4, Mta1, Gm28635, Sesn3, Fbln1, Rasal2, Prrc1, Lats2, Rassf9, Scn10a, Epas1,
Gm4724, Wdr26, Wdtc1, Timp3, Snai2, Tle3, Prrc2a, Sesn2, Shroom3, Grm1, Cyp26b1, Xk, RP23-145I16.3, Gm11512, Spry2, Ssbp3, Phf2, Gm20431, Gm2223, BC055324, Wdr46, Prkag2, Lhx6, Fastkd1, Dennd5b,
CR974586.6, Gm4707, Erg, Paqr9, Fhip2b, Arl3, Etv5, Fam3c, Rbpms, Phlda1, Zfp955b, Map1s, Rgs6, Rfx2, Gm13882, Slc7a1, Lin7a, Gm14292, Synrg, Gje1, Palm, Psmc3ip, Daam2, Tsc22d3, Ntn4,
Gm7331, Map7d1, Prrc2b, Zfpm1, Adgrf5, Fgf13, Fbrsl1, Klhl13, Cd300ld4, Zfp248, Nkap, Ints15, Trim5, Klf13, Las1l, Gm14410, Casc3, Siah2, Ank2, Gm8741, Tmed2b, Mdk, Bgn, Zfp691, Gm6505,
Hsd3b2, Vash1, Col1a1, Hapln3, Depp1, Aff2, Smarca2, Spop, Gm14288, Parva, Ebf3, Pdcd4, Atxn2, Ush1c, Pnrc1, Ptgfr, Smndc1, Camta1, Zan, Gm16042, Tmlhe, Mfap3l, Slc6a6, Pdgfra, Adcy6,
Rgmb, Gm6863, Camk2n1, AI464131, Micall1, Cfap144, Nfix, Nudt6, Gm10233, Cbx7, Gm28036, Gpr158, Fgf2, Carm1, Adamtsl4, Trp53i11, Arl16, Atxn2l, Tstd2, Kctd1, Tirap, Gvin-ps5, Hcn2, Bltp3b, Kdm6b

Down-regulated or lower (250):
Cadps2, Mapt, Phpt1, Cdk2ap1rt, Rapsn, Tmem171, Timm10b, Cyp2j9, Tagln, Dennd6b, Zfas1, Mplkipl1, Eme2, Zfp639, Ubash3b, Noc2l, Gm45234, Prrg2, Gdf10, Inha, Itgad, Rnf25, Slco6c1, Adamts6, Cox8a,
Uhrf1, Plk2, Cnbd2, Pisd, Fibp, Dab2, Thbs1, H2ac20, Fgf1, Hacl2, Trim12c, Tafa2, Ccnl1, Rtel1, Flt3l, Slc50a1, Echdc2, Pinx1, Ttc4, Gm9755, Rasa4, Chchd1, Rwdd3, H4c14, Stambp-ps1,
Recql4, Foxn2, Cyb5a, Tnfrsf13b, Cystm1, Pzp2, Gng10, Sirt7, Sqle, Gcsh, Cchcr1, Gm10778, Aldh16a1, Chpf2, Spata31f1a, Zc3h7a, Cmpk2, Zfp692, Gm3667, Nrn1, Kcnc2, Dtx2, Cd300ld5, Tmem117, 2410002F23Rik,
Prn, Aarsd1, Cmc4, Ppm1j, Sdsl, Pigf, Togaram2, Gvin2, Cwc22rt4, Cd209f, Pfkfb2, Nanp, Casq1, Pnpla3, Arvcf, Adamts8, Commd5, Slc27a3, AC245272.1, Iqcc, Izumo1, Tmem255b, Gm9726, Vamp1, Mrpl54,
Gvin-ps4, Lhpp, Jund, Lsm7, St6galnac2, Gm2974, Zfand4, Gamt, Esm1, Zfp945, H2ac11, Ftl1-ps1, Mybpc2, F2rl1, F5, Zxdb, Mapda, Ptgis, Pim1, Vps45, Gipc1, Tnxa, Neb, Slitrk4, Triqk,
Epn3, Smpd1, Fut2, Stub1, Rnaseh2c, Olfml2a, Cwc22rt5, Stard4, Abhd16a, Rpusd1, RP24-77E13.10, Gm14434, Cxadr, Gm43752, Gm18537, Dmac2, Retnla, Cwc22, Ugt1a7c, H2ac18, H2ac25, Cldn5, Mgat5b, Rrad, Czib,
Kdg4-ps1, Cited4, Derl2, Cwc22rt1, Nemp2, Adcyap1r1, Myl9, Dexi, Gnb3, Bpnt1, Riok1, Uri1, Tnf, Siah1b, Prr5l, Insig1, Cd300ld3, Cyren, Rnf213, Mycn, Scin, Trem2, Mamstr, Ap4e1, Gm21811,
Ahi1, Snx2, Ldlr, Muc16, Apbb1, Dct, Pusl1, Xntrpc, Il27ra, 2300009A05Rik, Rpl3-ps1, Arsb, Plpp5, Gm11627, Gm10259, Gm13597, Gm13233, B9d2, Slc20a1, Glmn, Vipr1, Tmem86a, Kcnj11, Mrps11, Rpl30-ps10,
Supt20, Cwc22rt7, Plppr3, Zfp414, Slc49a3, Gadd45g, Rps10, Plekha4, Smim3, Trim72, Gm20657, CAAA01147332.1, Chkb, Coa3, Hsd17b8, ADSS, Niban3, Cd163, Creb5, Cwc22rt2, Wnt9b, Ccdc122, Adamts20, Slc38a4, Des,
Gm9797, Cyp2b10, Emc6, Snx32, H4c12, Trim68, Pianp, Hnrnpdl, Lime1, Ubtd1, Gm13464, Srsf3-ps, Csnk2a1-ps3, Ankrd23, Crlf2, Lars2, Gm12663, Kcnn3, Gm20683, Nxf1, Robo1, Gm2237, Ddb2, Diras2, Trib3

Gene set: Electrical Optogenetic Voltage Indicator GSE69190 1
Study: GSE69190
